Organism: Rattus norvegicus
Source: Enrichr library DrugMatrix
Set type: genes differentially expressed in rat or human cells and tissues after a compound
Resource: https://ntp.niehs.nih.gov/drugmatrix/

Up-regulated or higher (296):
A2m, Abhd8, Abtb2, Acadm, Acat1, Acox2, Acsl4, Actr10, Adap2, Adi1, Adora3, Auh, Agxt2, Akap4, Alas2, Alb, Ammecr1l, Apc, Apoa1, Apoa2, Apoa5, Asic3, Asxl1, Atp5f1a, Atp5pb,
Atp6v0b, Baat, Babam2, Banf1, Bcas2, Bri3, Btf3, C13h1orf115, C18h18orf32, C1qbp, C5h1orf50, C9, Ca3, Capn15, Ccl22, Ccnt2, Ccs, Cd63, Cdc42, Cdh17, Cdo1, Chst10, Churc1, Cideb, Cisd1,
Cks1b, Clcn1, Cldnd1, Clic2, Clpx, Cndp1, Comt, Cope, Cops9, Cox14, Cpd, Cpne3, Cpq, Cpt1a, Cstb, Cth, Ctsh, Cxxc5, Cyp2a2, Cyp3a23-3a1, Cyp51, Dapk1, Ddx24, Ddx27, Ddx6,
Decr1, Depp1, Desi2, Dhtkd1, Dio1, Dmac1, Dnajb9, Dnase1l3, Dpys, Dusp2, Echs1, Egfr, Ehhadh, Ei24, Emc3, Enpp2, F5, Faap24, Fabp7, Farsb, Fbxo9, Fcf1, Fgb, Fkbp1a, Fmo1,
Foxa3, Fyttd1, G6pc1, Galnt2, Gamt, Gatad2b, Ghdc, Glod5, Glul, Glyatl2, Golga7, Gorasp1, Grpel1, Gsta2, Gstt3, Gtf2h5, Hadh, Hao2, Higd2a, Hoga1, Hp, Hpn, Hrg, Hrk, Hsbp1,
HSD3B, Hspe1, Hypk, Iah1, Ibsp, Icam1, Ikzf5, Inhbe, Irf2bpl, Jmjd1c, Katnbl1, Kcna2, Pnp, Klkb1, Kynu, Lage3, Lamp2, Lamtor2, Larp1, Lias, Lman1, LOC120101643, LOC679725, Lrp11, Lrp6,
Maf, Mag, Map2k5, Mat2b, Mbl1, Mcee, Med1, Mef2a, Mgat3, Mgst1, Micos10, Mmp2, Mpc1, Mrpl14, Mrpl16, Mrpl43, Mrpl53, Mrps16, Mrps23, Mrps31, Mrps33, Mrps5, Msrb1, Mtarc1, Mtdh,
Mxd4, Myo9b, Nap1l4, Nfe2l2, Nipsnap3a, Nlgn2, Nptxr, Nr1h4, Nrep, Nus1, Pabir1, Pacc1, Paics, Papola, Papss1, Park7, Pbld1, Pcbp1, Pccb, Pcmtd2, Pcsk7, Pecr, Peli1, Pfdn1, Pgrmc1,
Pkd2, Pklr, Plau, Pld2, Plekhb1, Plpbp, Plrg1, Pold4, Pon1, Popdc2, Prdx4, Prelid1, Proc, Prph, Prpsap2, Psma1, Psma6, Psmb10, Psmb7, Ptgr1, Pxmp4, Qki, Rab5if, Rapsn, Rbp1,
Rcl1, Rdh16, Retreg1, Rhoc, Rnase4, Rnd2, Rnf5, Rnf7, Rpl18, Rps20, Rrp7a, Sars1, Sc5d, Scn4a, Scp2, Sds, Selenbp1, Selenof, Selenoi, Selenop, Sephs2, Serpina3c, Serpina3n, Serpind1, Serpini2,
Sert1, Sfr1, Sh2b1, Skic8, Slc25a30, Slc38a4, Slc7a12, Slco2b1, Slk, Sppl2a, Sqor, Srrm2, Sstr2, Stat3, SULT1C1, Sult1e1, Tacr1, Timm10, Tmem176a, Tmem205, Tmem256, Tmt1a, Tnfsf12, Tram1, Trappc5,
Trir, Ttc1, Txn1, Txndc15, Txnip, Ube2b, Use1, Uxt, Vdr, Vmp1, Vps29, Vps51, Wbp1l, Wdr37, Wfdc2, Ybx1, Zcchc7, Zdhhc20, Zfand6, Zfhx4, Znrf1

Down-regulated or lower (304):
Pgam1, Ip6k1, Zfyve21, Slc22a1, Ftcd, Psmc2, Amfr, Kdelr2, Nit1, C1qa, P4hb, Etfb, LOC100125365, Tars1, Agpat2, Alcam, Cnn3, Ppp1r3c, Mdh2, Bckdhb, Nedd8, Xpo7, Adhfe1, Plbd2, Hacl1,
Rpsa, Pgap6, Manf, Cyp2c11, Aspg, Nt5e, Acadl, Cyp4f6, Dgat2, Rpl10, Fetub, Cul3, Fbxw5, Atp5mf, Dusp3, C1qb, Prdx1, Zfp36l1, Adh4, Acly, Pck1, Gnmt, Tgoln2, Canx, Prodh1,
Slc25a10, Ang, Rnaset2, Psme4, Diaph1, Snrnp25, Azgp1, Chpt1, Acads, Aadat, Vkorc1, Nr1h3, Upb1, Pgk1, Tln1, Atp13a1, Acsl1, Ubl3, Cpb2, Mgat4b, Gstm1, Zfp36, Eif2s1, Aldh6a1, Pon2,
Tcp1, Acox1, Rps10, Rarres2, Rps15, Hsd17b6, Nlrp6, Uqcrh, Sptbn1, Mif, Rps17, Abcc6, Itih3, Amacr, Furin, Rpl23, Cox5a, Ninj1, Rpl12, Mpnd, Vtn, Psmb3, Tmem97, Ndel1, Tmed7,
Gck, Lipc, Son, Tmem14c, Cyp2c6, Sub1, Adamtsl4, Hspb8, Slc25a25, Msmo1, Mfsd2a, Csrp1, Fahd2a, Slc19a2, Akr1d1, Dus1l, Isca2, Fbp1, Uox, Apcs, Vegfa, Apoe, Sf3b2, Rpl6, C4bpa,
Gda, Sar1b, Tmpo, Pkdcc, Hnrnpm, Sft2d2, Cp, Sult2a1, Rpl32, Eef2, Sec11c, Fabp1, Ncl-ps1, Tst, Cd74, Gclm, Pdia4, Fcgrt, Aldh3a2, Usp18, Ubqln1, Gucy1b2, Tubb4b, Bkgd, Rps6,
Mgmt, Ccng1, RGD1565889, Slc38a2, Papss2, Nme2, Ugp2, Creld2, Asgr1, Srd5a1, Pts, Gls2, Brox, Arap1, Rps8, Hnrnpk, Stac3, Fasn, Pah, Asgr2, Tsc22d1, Atp5mc3, Slc34a2, Serping1, Ethe1,
Ccdc47, Acadvl, Eci3, Ppa1, Fam98a, Avpr1a, Uso1, Pigr, Abcb11, RGD1565157, Idh3g, Akr1a1, Mvk, Maob, Ldha, Klf15, Pmpca, Rbm8a, C3, Cyp3a18, Serpina3m, Ola1, Tsku, Cdc50a, Herpud1,
Myh9, Haao, Gne, Ndufa3, Rps3a, Aif1, Gclc, Mtarc2, Cavin3, Mpp1, Immt, Serpina10, Rtcb, Ankrd46, Khk, Arhgef19, Ndufb7, Irak1, Acy1, Fbxo7, LOC685548, Acta2, Pemt, Pitpnb, Cxcl12,
Man2c1, Tollip, Acaa2, Hspa8, Cyp2c22, Cyb5a, Atp5po, Cpn1, Cyp2e1, Mat1a, RGD1309362, Sparc, Ppp2cb, Slc22a18, Spcs3, Rfc1, Kmt2b, Araf, Fth1, Rpl10a, Fh, Ces1c, Orm1, Hhex, Tm9sf2,
Tmbim6, Hmgn1, Cdh1, Spp2, Rdh7, Ltbp4, Erlin1, Eif2s2, Eef1b2, Adh1c, Tmem150a, Urah, Gc, Alad, Ahcy, Phb2, Rbm10, Gbe1, Ugt2b15, Sod1, Cyp7a1, Tmed2, Calm2, Acp2, Anapc2,
Acyp1, Ctdsp1, Stat2, Pttg1ip, Cyp2f4, Pnrc1, Retsat, Pdia3, Tln2, Dpp4, Cela1, Plpp3, Nnt, As3mt, F10, Sdc2, Hsd17b2, RGD1564906, Tmed9, Tpt1, Prodh2, Sult1a1, Dab2ip, Atp5mc2, Cltc,
Cd14, Hspa5, Mrpl15, Dpyd

Gene list: Nisoldipine-15 mg/kg in Water-Rat-Liver-5d
